Silenced gene: FLVCR1
Species: Homo sapiens
Database: CM4AI KOLF21J CRISPRi Gene Perturbation Atlas, Harmonizome

Up-regulated genes (212):
ABCA13, ABL1, ACKR2, ACOT1, ACTRT1, ADAM7, AKIRIN2, ALG1L2, AMER2, AMPD1, ARL15, ARL5C, ASB10, ATP6V1B1, BTN3A2, C11orf87, C1orf162, C1QTNF9B, C2CD4B, C7orf33, CARD9, CBX8, CCDC17, CCL5, CD22,
CDKN2A, CELF3, CER1, CFAP107, CIMIP3, CLDN2, CLEC1A, COL15A1, CPTP, CREB5, CRX, CST4, CSTL1, CYP3A4, DACH2, DIAPH3, DLX6, DNASE2B, DRC7, DUOX2, EML4, EPHA5, ERP27, ESYT2, FBXO16,
FGF7, FGFR1, FOXD4, FREY1, FRMPD3, GABRD, GALNT15, GBP4, GDI1, GLUD2, GOLGA6L4, GPBAR1, GPR65, GRB10, GREP1, GRWD1, GSTM5, H2BC3, HAMP, HEPACAM, HERC4, HHATL, HLA-DQB2, HSH2D, IDI2,
IKBKE, IMPG2, INSIG1, IP6K3, ISLR, KCNA7, KCNN4, KHDRBS3, KRT80, LAMB3, LAS1L, LRRC14B, LRRN4CL, LRTM2, LST1, LTK, LTO1, LYVE1, MAB21L3, MAPK10, MAVS, MOV10L1, MOXD1, MRC1, MUC1,
MYEOV, MYLK, MYLK2, NAP1L3, NEDD4L, NHLRC4, NPIPB15, NPR3, NR0B1, NR4A3, NT5DC4, NUGGC, NUTM2B, OR2A1, OR4D9, OR52N4, OR56B4, PABPC1L, PCDHB10, PFKFB2, PHF24, PIWIL1, PLA1A, PLAAT2, PLGLB1,
POTEC, POU4F3, PPP1R27, PRKG1, PRND, PRR18, PRR20G, PRRX1, PRSS53, PSKH2, PTH1R, PTPRC, PVRIG, RAD50, RALGAPA2, RANBP3L, RAP1GAP2, RAPSN, RFC3, RGCC, RGPD2, RGS8, RLBP1, RNASE7, RNASE9,
RNF183, RNF39, RORB, RPEL1, RSPH10B, RUNX1T1, SACM1L, SCRT2, SDR9C7, SERINC4, SERPINB2, SERPINB3, SFPQ, SHOC1, SIRPB1, SKOR1, SLC12A1, SLC22A15, SLC2A2, SLC2A5, SLC36A2, SLC4A1, SLC6A17, SLC7A4, SMARCA5,
SMIM8, SNX13, SPACA7, SPDYC, SPDYE4, SPIC, SPINK9, SPTBN1, SQOR, SRGN, ST6GAL2, STPG3, SUCLA2, SULT1C3, SUMF1, SYDE1, SYT12, TBC1D4, TBX1, TCF23, TEX13C, TICAM1, TMIGD2, TMOD2, TNFRSF13B,
TNNI1, TRAF2, TRAK2, TRPV3, TSPAN1, UXS1, VSX1, WARS1, WFDC1, ZC2HC1B, ZNF395, ZNF474
